Set: IQ 1_Hs 766T
Species: Homo sapiens
Database: Harmonizome dataset Tahoe Therapeutics Tahoe 100M Perturbation Atlas
Description: IQ 1 perturbation in Hs 766T cell line (Tahoe Therapeutics)
Set type: drug perturbation
Association: gene-drug perturbation associations by differential expression of gene following drug perturbation
Measurement: gene expression by RNA-seq

Increased expression (100):
FTH1 B2M MT2A HLA-B TMSB4X LMO7 GAPDH CLU TPT1 ENO1 IFITM1 PODXL IFITM3 STC1 TGM2 EEF2 HSPG2 SRRM2 RPS6 CD55 RPS8 IGFBP6 PDE4D RPS3 LDHA
TMSB10 CD44 MACF1 RPL7A PLEC RPL8 RPL11 SULF2 PALM2AKAP2 FTL EIF1 HSP90AA1 PCDH1 RPS19 EXT1 RPL37A RPL12 MYH9 FN1 HLA-E TIMP3 CEMIP RPL37 MT1E FLNB
LRRFIP1 EHBP1L1 RPS17 RPS13 PRRC2C JAG1 KLF5 DUSP4 RPL35A RPL31 TXNIP IFI6 YBX1 SFTPA2 PTMA RPS12 RPL19 SLK KTN1 HIVEP2 ECE1 S100A10 RPL9 RACK1 LMNA
PSMA7 RPS25 PPDPF ANKRD12 ATP2B4 SMAD3 ASPH CD9 EEF1D GNAS RPL13A BCL2L1 SVIL DNAJA1 RPL36 EIF2S2 HLA-A ANGPTL4 ACTG1 CSTB IFI27 NECTIN4 PPP1R15A CMIP APLP2

Decreased expression (100):
HSPA5 TRIO ITCH ADAMTS16 NAMPT ANLN ARFGEF2 ALCAM RBM39 SBF2 CANX SULF1 HSP90B1 ARL6IP1 VCL KDM3A SPAG9 H1-0 MEF2A C4BPB OGA MORF4L2 ERO1A HP1BP3 SEC31A
FOXO1 LNPEP DPYD DIAPH3 XPR1 AP3B1 DLG1 MARCHF6 IARS1 LMAN1 UBE2V1 PTPRJ NF1 RUNX1 SRP54 CUL4B IL1RAPL1 KDM6A KDM5B DDX60 PDK3 ANKRD33B PIK3C2A ZMYM2 IBTK
RICTOR TM9SF3 ZC3HAV1 SUCO CSE1L MAP3K2 ANKIB1 COG5 NBAS PSD3 RLF MON2 SNX14 BRWD3 INSIG2 DENND4C EMP1 HIBADH PDIA3 USP3 WSB1 BLZF1 TMEM165 BIRC6 CAPZA1
SKIC3 QKI TPX2 RAB1A FHIP1A HERC3 PHKB EHBP1 ARL5B VMP1 LRPPRC GNAI3 FUT8 FNDC3B ASCC3 MINDY2 TRA2A TNFRSF10D EXOC6B ITGB1 PAN3 NBEAL1 MXI1 RBPJ DNAJC3
